Set: LJP006 BT20 3H-lapatinib-10
Species: Homo sapiens
Database: Enrichr library LINCS L1000 Chem Pert
Set type: genes differentially expressed after treatment with a drug or compound
Resource: https://clue.io/

Up-regulated or higher (10):
- DDIT4 (DNA damage inducible transcript 4)
- EFEMP1 (EGF-like fibulin extracellular matrix protein 1)
- ELK3 (ETS transcription factor ELK3)
- H1-2 (H1.2 linker histone, cluster member)
- IDH2 (isocitrate dehydrogenase (NADP(+)) 2)
- LTBP1 (latent transforming growth factor beta binding protein 1)
- PDZK1IP1 (PDZK1 interacting protein 1)
- S100A8 (S100 calcium binding protein A8)
- STOM (stomatin)
- TSC22D3 (TSC22 domain family member 3)

Down-regulated or lower (27):
EGR1 TUBB6 SERPINA1 NR4A2 CD1E TACSTD2 DCLK1 MTCL1 FOSB COL1A2 TSPAN8 TFAP2A CCND1 SNAP25 AZGP1 CRABP2 LGALS3BP HBEGF IER3 CD83 CCN1 MLPH EIF4A1 LTF SLC2A3
MAT2A PIP
